Organism: Homo sapiens
Source: Enrichr library LINCS L1000 Chem Pert
Set type: genes differentially expressed after treatment with a drug or compound
Resource: https://clue.io/

Up-regulated or higher (9):
CCDC144A DDX10 DICER1 KCNC3 KNG1 KRIT1 NCK2 PAN2 ZXDB

Down-regulated or lower (25):
- ACTL7A (actin like 7A)
- APMAP (adipocyte plasma membrane associated protein)
- BTD (biotinidase)
- CASP1 (caspase 1)
- CENPS (centromere protein S)
- CILP (cartilage intermediate layer protein)
- COL8A1 (collagen type VIII alpha 1 chain)
- COPZ1 (coat protein complex I subunit zeta 1)
- DHRS2 (dehydrogenase/reductase 2)
- DPYD (dihydropyrimidine dehydrogenase)
- DSCR4 (Down syndrome critical region 4)
- GOLGB1 (golgin B1)
- HHEX (hematopoietically expressed homeobox)
- HLA-DRA (major histocompatibility complex, class II, DR alpha)
- IGF2R (insulin like growth factor 2 receptor)
- IKBKB (inhibitor of nuclear factor kappa B kinase subunit beta)
- OXA1L (OXA1L mitochondrial inner membrane insertase)
- PSMC6 (proteasome 26S subunit, ATPase 6)
- PTK2B (protein tyrosine kinase 2 beta)
- PVRIG (PVR related immunoglobulin domain containing)
- RETREG2 (reticulophagy regulator family member 2)
- SEC22B (SEC22 homolog B, vesicle trafficking protein)
- SIRT5 (sirtuin 5)
- STK10 (serine/threonine kinase 10)
- TMEM230 (transmembrane protein 230)

Gene set: CPC001 VCAP 6H-bd 1063 dihydrochloride-10.0
